GSE176305 0 V 2 ROTENONE HUMAN
Homo sapiens, Enrichr library RummaGEO DrugPerturbations 2025

Study: GSE176305
Set type: genes differentially expressed after treatment with a drug or compound
Resource: https://rummageo.com/

Down-regulated or lower (7):
DDX3Y BUB1B-PAK6 FDFT1 CEBPD IZUMO2 LRG1 TSPAN15
